Organism: Homo sapiens
Source: Enrichr library LINCS L1000 Chem Pert
Set type: genes differentially expressed after treatment with a drug or compound
Resource: https://clue.io/

Up-regulated or higher (116):
- PLSCR2 (phospholipid scramblase 2)
- ANP32A (acidic nuclear phosphoprotein 32 family member A)
- ATP2C1 (ATPase secretory pathway Ca2+ transporting 1)
- SNAPC3 (small nuclear RNA activating complex polypeptide 3)
- DRD2 (dopamine receptor D2)
- HDAC6 (histone deacetylase 6)
- GZMA (granzyme A)
- FBXL12 (F-box and leucine rich repeat protein 12)
- CA4 (carbonic anhydrase 4)
- EPN2 (epsin 2)
- IARS1 (isoleucyl-tRNA synthetase 1)
- APMAP (adipocyte plasma membrane associated protein)
- HCRTR2 (hypocretin receptor 2)
- HLA-DRA (major histocompatibility complex, class II, DR alpha)
- FSCN1 (fascin actin-bundling protein 1)
- COL8A2 (collagen type VIII alpha 2 chain)
- CCDC30 (coiled-coil domain containing 30)
- TPM1 (tropomyosin 1)
- TMEM39B (transmembrane protein 39B)
- PAX4 (paired box 4)
- BBLN (bublin coiled coil protein)
- UNC93B1 (unc-93B1 regulator of TLR signaling)
- CHST5 (carbohydrate sulfotransferase 5)
- SMNDC1 (survival motor neuron domain containing 1)
- MAP2K3 (mitogen-activated protein kinase kinase 3)
- SLC29A1 (solute carrier family 29 member 1 (Augustine blood group))
- PRKAG2 (protein kinase AMP-activated non-catalytic subunit gamma 2)
- C5 (complement C5)
- ABCA4 (ATP binding cassette subfamily A member 4)
- NFIB (nuclear factor I B)
- FRS3 (fibroblast growth factor receptor substrate 3)
- SRC (SRC proto-oncogene, non-receptor tyrosine kinase)
- NQO2 (N-ribosyldihydronicotinamide:quinone dehydrogenase 2)
- CDHR1 (cadherin related family member 1)
- CZIB (CXXC motif containing zinc binding protein)
- SYT11 (synaptotagmin 11)
- ASRGL1 (asparaginase and isoaspartyl peptidase 1)
- KXD1 (KxDL motif containing 1)
- RPA2 (replication protein A2)
- NOL7 (nucleolar protein 7)
- GID8 (GID complex subunit 8 homolog)
- RPL31 (ribosomal protein L31)
- MIS18A (MIS18 kinetochore protein A)
- MNAT1 (MNAT1 component of CDK activating kinase)
- FAM234B (family with sequence similarity 234 member B)
- ADCY2 (adenylate cyclase 2)
- RBM15B (RNA binding motif protein 15B)
- APOE (apolipoprotein E)
- ATP11B (ATPase phospholipid transporting 11B (putative))
- VEGFA (vascular endothelial growth factor A)
- CCL25 (C-C motif chemokine ligand 25)
- FBXO9 (F-box protein 9)
- GDI2 (GDP dissociation inhibitor 2)
- RFC2 (replication factor C subunit 2)
- CYP2W1 (cytochrome P450 family 2 subfamily W member 1)
- ARHGEF3 (Rho guanine nucleotide exchange factor 3)
- PTMA (prothymosin alpha)
- PLCE1 (phospholipase C epsilon 1)
- GRID2 (glutamate ionotropic receptor delta type subunit 2)
- FGA (fibrinogen alpha chain)
- RIMS2 (regulating synaptic membrane exocytosis 2)
- POLR3F (RNA polymerase III subunit F)
- CASP8 (caspase 8)
- PODXL (podocalyxin like)
- IAPP (islet amyloid polypeptide)
- CD40 (CD40 molecule)
- WASHC3 (WASH complex subunit 3)
- ADH5 (alcohol dehydrogenase 5 (class III), chi polypeptide)
- ZNF768 (zinc finger protein 768)
- HLF (HLF transcription factor, PAR bZIP family member)
- RFX1 (regulatory factor X1)
- ARID5A (AT-rich interaction domain 5A)
- RFPL2 (ret finger protein like 2)
- PLXDC1 (plexin domain containing 1)
- HAVCR1 (hepatitis A virus cellular receptor 1)
- CNTN1 (contactin 1)
- GYS1 (glycogen synthase 1)
- SPPL2B (signal peptide peptidase like 2B)
- CDH3 (cadherin 3)
- GYG2 (glycogenin 2)
- FLJ42627 (uncharacterized LOC645644)
- ACTN2 (actinin alpha 2)
- SLC22A1 (solute carrier family 22 member 1)
- ERLIN1 (ER lipid raft associated 1)
- FAM13B (family with sequence similarity 13 member B)
- DTNA (dystrobrevin alpha)
- CORIN (corin, serine peptidase)
- GADD45A (growth arrest and DNA damage inducible alpha)
- SLC38A7 (solute carrier family 38 member 7)
- ITGA4 (integrin subunit alpha 4)
- CTF1 (cardiotrophin 1)
- WFDC8 (WAP four-disulfide core domain 8)
- ZKSCAN5 (zinc finger with KRAB and SCAN domains 5)
- JUN (Jun proto-oncogene, AP-1 transcription factor subunit)
- TRIM13 (tripartite motif containing 13)
- SRGN (serglycin)
- C2CD5 (C2 calcium dependent domain containing 5)
- UBQLN2 (ubiquilin 2)
- CRTAP (cartilage associated protein)
- EMX1 (empty spiracles homeobox 1)
- MAIP1 (matrix AAA peptidase interacting protein 1)
- SLC30A10 (solute carrier family 30 member 10)
- ACTG1 (actin gamma 1)
- CFAP410 (cilia and flagella associated protein 410)
- DYNC2LI1 (dynein cytoplasmic 2 light intermediate chain 1)
- CDC14B (cell division cycle 14B)
- ENPP1 (ectonucleotide pyrophosphatase/phosphodiesterase 1)
- SQLE (squalene epoxidase)
- ENSA (endosulfine alpha)
- EZH2 (enhancer of zeste 2 polycomb repressive complex 2 subunit)
- CEP76 (centrosomal protein 76)
- DCAF10 (DDB1 and CUL4 associated factor 10)
- TMEM230 (transmembrane protein 230)
- BTF3P11 (basic transcription factor 3 pseudogene 11)
- MDN1 (midasin AAA ATPase 1)
- CPD (carboxypeptidase D)

Down-regulated or lower (72):
- HSPH1 (heat shock protein family H (Hsp110) member 1)
- ZNF586 (zinc finger protein 586)
- ABCD1 (ATP binding cassette subfamily D member 1)
- RPN1 (ribophorin I)
- HEBP1 (heme binding protein 1)
- AMZ2 (archaelysin family metallopeptidase 2)
- MAPKAPK2 (MAPK activated protein kinase 2)
- GAPDH (glyceraldehyde-3-phosphate dehydrogenase)
- AICDA (activation induced cytidine deaminase)
- GRM1 (glutamate metabotropic receptor 1)
- CALR (calreticulin)
- YWHAH-AS1 (YWHAH antisense RNA 1)
- CCNA2 (cyclin A2)
- HLF (HLF transcription factor, PAR bZIP family member)
- ABCC6 (ATP binding cassette subfamily C member 6)
- MAPKBP1 (mitogen-activated protein kinase binding protein 1)
- FH (fumarate hydratase)
- TSPAN3 (tetraspanin 3)
- CALM1 (calmodulin 1)
- HLA-DRB6 (major histocompatibility complex, class II, DR beta 6 (pseudogene))
- LYRM1 (LYR motif containing 1)
- CMKLR1 (chemerin chemokine-like receptor 1)
- COMT (catechol-O-methyltransferase)
- ADCK2 (aarF domain containing kinase 2)
- ANKRA2 (ankyrin repeat family A member 2)
- CENPC (centromere protein C)
- GSDME (gasdermin E)
- BABAM2 (BRISC and BRCA1 A complex member 2)
- DKC1 (dyskerin pseudouridine synthase 1)
- EGFR (epidermal growth factor receptor)
- ARMC9 (armadillo repeat containing 9)
- HADHA (hydroxyacyl-CoA dehydrogenase trifunctional multienzyme complex subunit alpha)
- PCM1 (pericentriolar material 1)
- CD86 (CD86 molecule)
- IGHM (immunoglobulin heavy constant mu)
- RECK (reversion inducing cysteine rich protein with kazal motifs)
- GPR88 (G protein-coupled receptor 88)
- CACNA1I (calcium voltage-gated channel subunit alpha1 I)
- FLAD1 (flavin adenine dinucleotide synthetase 1)
- DNAJC1 (DnaJ heat shock protein family (Hsp40) member C1)
- HFE (homeostatic iron regulator)
- SUB1 (SUB1 regulator of transcription)
- TMA16 (translation machinery associated 16 homolog)
- EVA1B (eva-1 homolog B)
- DDX3X (DEAD-box helicase 3 X-linked)
- ATP6V0E2 (ATPase H+ transporting V0 subunit e2)
- HLTF (helicase like transcription factor)
- ADAMTS2 (ADAM metallopeptidase with thrombospondin type 1 motif 2)
- FOXG1 (forkhead box G1)
- TUBB6 (tubulin beta 6 class V)
- DRD1 (dopamine receptor D1)
- CST5 (cystatin D)
- CLDN18 (claudin 18)
- COPS3 (COP9 signalosome subunit 3)
- ESRRA (estrogen related receptor alpha)
- CADM4 (cell adhesion molecule 4)
- CRYBB1 (crystallin beta B1)
- COPB2 (coat protein complex I subunit beta 2)
- GJA8 (gap junction protein alpha 8)
- TP53BP1 (tumor protein p53 binding protein 1)
- CDIP1 (cell death inducing p53 target 1)
- COX5A (cytochrome c oxidase subunit 5A)
- SPAG7 (sperm associated antigen 7)
- EML3 (EMAP like 3)
- EPS8L1 (EPS8 signaling adaptor L1)
- MELK (maternal embryonic leucine zipper kinase)
- ANKMY1 (ankyrin repeat and MYND domain containing 1)
- APRT (adenine phosphoribosyltransferase)
- CCDC25 (coiled-coil domain containing 25)
- CSPG4 (chondroitin sulfate proteoglycan 4)
- ATF7IP (activating transcription factor 7 interacting protein)
- ATP8B4 (ATPase phospholipid transporting 8B4 (putative))

Gene set: CPC006 HA1E 6H-BRD-K05649647-20.0
